# Trolox C-1734

Organism: Homo sapiens
Source: Enrichr library Old CMAP
Set type: genes differentially expressed after treatment with a drug or compound
Resource: http://www.broadinstitute.org/cmap/

Up-regulated or higher (100):
- ALDH1L1 (aldehyde dehydrogenase 1 family member L1)
- ALDH3B1 (aldehyde dehydrogenase 3 family member B1)
- AMBRA1 (autophagy and beclin 1 regulator 1)
- ASMTL (acetylserotonin O-methyltransferase like)
- ATXN2L (ataxin 2 like)
- BHLHE41 (basic helix-loop-helix family member e41)
- BICDL1 (BICD family like cargo adaptor 1)
- CACNG4 (calcium voltage-gated channel auxiliary subunit gamma 4)
- CDCP1 (CUB domain containing protein 1)
- CHAF1A (chromatin assembly factor 1 subunit A)
- CHAF1B (chromatin assembly factor 1 subunit B)
- CKB (creatine kinase B)
- CLCN3 (Cl-/H+ antiporter 3)
- CNTNAP1 (contactin associated protein 1)
- COPS2 (COP9 signalosome subunit 2)
- CPSF4 (cleavage and polyadenylation specific factor 4)
- CRAT (carnitine O-acetyltransferase)
- CUZD1 (CUB and zona pellucida like domains 1)
- CYP2A6 (cytochrome P450 family 2 subfamily A member 6)
- DCUN1D4 (defective in cullin neddylation 1 domain containing 4)
- DLG3 (discs large MAGUK scaffold protein 3)
- DMAC2 (distal membrane arm assembly component 2)
- DPYSL4 (dihydropyrimidinase like 4)
- DTNA (dystrobrevin alpha)
- DYM (dymeclin)
- ECE1 (endothelin converting enzyme 1)
- EFNA5 (ephrin A5)
- ELK1 (ETS transcription factor ELK1)
- EMP1 (epithelial membrane protein 1)
- ENTREP1 (endosomal transmembrane epsin interactor 1)
- EOGT (EGF domain specific O-linked N-acetylglucosamine transferase)
- EVI5 (ecotropic viral integration site 5)
- FAM131A (family with sequence similarity 131 member A)
- FGGY (FGGY carbohydrate kinase domain containing)
- FRMD4B (FERM domain containing 4B)
- GAP43 (growth associated protein 43)
- GLS (glutaminase)
- GMEB1 (glucocorticoid modulatory element binding protein 1)
- GON4L (gon-4 like)
- GTF2I (general transcription factor IIi)
- H4C11 (H4 clustered histone 11)
- HLA-DOA (major histocompatibility complex, class II, DO alpha)
- HNF1A (HNF1 homeobox A)
- HOXC4 (homeobox C4)
- HTATIP2 (HIV-1 Tat interactive protein 2)
- IRF2BP1 (interferon regulatory factor 2 binding protein 1)
- KCNN1 (potassium calcium-activated channel subfamily N member 1)
- KLHL18 (kelch like family member 18)
- KLHL3 (kelch like family member 3)
- KRIT1 (KRIT1 ankyrin repeat containing)
- KYNU (kynureninase)
- LETM1 (leucine zipper and EF-hand containing transmembrane protein 1)
- MANSC1 (MANSC domain containing 1)
- MOB3B (MOB kinase activator 3B)
- MPZL1 (myelin protein zero like 1)
- MST1 (macrophage stimulating 1)
- MZF1 (myeloid zinc finger 1)
- NCAPH (non-SMC condensin I complex subunit H)
- NCR2 (natural cytotoxicity triggering receptor 2)
- NEFH (neurofilament heavy chain)
- NIPAL2 (NIPA like domain containing 2)
- NR2F2 (nuclear receptor subfamily 2 group F member 2)
- NRSN2 (neurensin 2)
- OLFM1 (olfactomedin 1)
- PAFAH1B3 (platelet activating factor acetylhydrolase 1b catalytic subunit 3)
- PIGV (phosphatidylinositol glycan anchor biosynthesis class V)
- PIPOX (pipecolic acid and sarcosine oxidase)
- PKD2L1 (polycystin 2 like 1, transient receptor potential cation channel)
- RAMP3 (receptor activity modifying protein 3)
- RECQL5 (RecQ like helicase 5)
- RPS2 (ribosomal protein S2)
- RPS6KA4 (ribosomal protein S6 kinase A4)
- RUNDC3A (RUN domain containing 3A)
- RUSF1 (RUS family member 1)
- RWDD3 (RWD domain containing 3)
- S1PR4 (sphingosine-1-phosphate receptor 4)
- SCAF4 (SR-related CTD associated factor 4)
- SCARB2 (scavenger receptor class B member 2)
- SLC17A4 (solute carrier family 17 member 4)
- SMG5 (SMG5 nonsense mediated mRNA decay factor)
- SNTA1 (syntrophin alpha 1)
- SOD3 (superoxide dismutase 3)
- SPG21 (SPG21 abhydrolase domain containing, maspardin)
- SUGP1 (SURP and G-patch domain containing 1)
- SZT2 (SZT2 subunit of KICSTOR complex)
- TAF1B (TATA-box binding protein associated factor, RNA polymerase I subunit B)
- TCF3 (transcription factor 3)
- TCTN1 (tectonic family member 1)
- TFCP2L1 (transcription factor CP2 like 1)
- TMEM176A (transmembrane protein 176A)
- TNFRSF21 (TNF receptor superfamily member 21)
- TRAPPC9 (trafficking protein particle complex subunit 9)
- TSPAN9 (tetraspanin 9)
- TTC3 (tetratricopeptide repeat domain 3)
- UBA7 (ubiquitin like modifier activating enzyme 7)
- VAMP1 (vesicle associated membrane protein 1)
- VAMP2 (vesicle associated membrane protein 2)
- ZC3H12A (zinc finger CCCH-type containing 12A)
- ZNF83 (zinc finger protein 83)
- ZSCAN32 (zinc finger and SCAN domain containing 32)

Down-regulated or lower (100):
AARSD1 ABHD17B ACTN4 ANKRA2 APOD ARRB2 ASL ATP5MC1 BAK1 BCL7C C1GALT1 C6orf47 C9ORF38 CATSPERZ CCNL2 CDC73 CFAP74 CHST4 CORO7 CSAD CTDSP1 DOK2 ELMO1 EPX FAM222B
FGF4 FGL1 FPGS FPGT GALR3 GBF1 GMIP GRM6 H2BC6 H2BC7 HK1 INPP5E IP6K1 LAMP5 LMAN2L LOC390998 LRRC15 MAFB MED22 MINDY3 MPV17 MRPL12 MRPL49 NVL OGDH
OR7E156P ORC1 PAK1IP1 PARM1 PDSS2 PEX26 PFDN1 PHKG2 PIK3C2B PKMYT1 PSKH1 PTPRCAP PTTG3P PUS3 QPRT RAB17 RABGGTA RNF220 RRAGA RTF2 SEMA4A SH3GL1 SIPA1 SLC29A3 SLC7A7
SLC9A8 SNX6 SPON2 STAR TAF12 TBL3 TCTN2 TRAF6 TRIM9 TWF2 UBXN2B VPS28 VPS39 VSIG4 XAF1 XDH ZBTB48 ZMPSTE24 ZNF140 ZNF189 ZNF250 ZNF350 ZNF468 ZNF586 ZW10
